Gene list: LJP007 HT29 24H-PHA-767491-10
Species: Homo sapiens
Database: Enrichr library LINCS L1000 Chem Pert
Set type: genes differentially expressed after treatment with a drug or compound
Resource: https://clue.io/

Up-regulated or higher (58):
ADO, AGT, ALB, ANKRD10, ASPN, ATF3, BMP7, CCL20, CDK5R1, CELF2, CSRP2, CUX1, ECM1, EDN1, EEF1A2, FHL1, FOS, FOSL1, FUT9, GADD45B, GEM, GPM6A, GPM6B, GRIA2, GSTM3,
HEY1, HSPA6, HSPB8, IGFBP7, LGALS1, LOC283683, METRN, MFAP5, MICB, MMP3, MSX1, MSX2, MTCL1, NPIPB3, PAX6, PDLIM3, PHYH, POSTN, PSTPIP2, PXDC1, RAMP1, RNMT, SACS, SAT1, SCAF4,
SDC2, SMAD3, SOBP, SOD2, SPARCL1, STC2, SULF1, TSPAN7

Down-regulated or lower (72):
- ADAM10 (ADAM metallopeptidase domain 10)
- ALCAM (activated leukocyte cell adhesion molecule)
- ALOX5AP (arachidonate 5-lipoxygenase activating protein)
- AQP3 (aquaporin 3 (Gill blood group))
- ATP1B1 (ATPase Na+/K+ transporting subunit beta 1)
- ATP6V1A (ATPase H+ transporting V1 subunit A)
- C6orf62 (chromosome 6 open reading frame 62)
- C7 (complement C7)
- CCNA2 (cyclin A2)
- CD14 (CD14 molecule)
- CD24 (CD24 molecule)
- CDH1 (cadherin 1)
- CEACAM1 (CEA cell adhesion molecule 1)
- CEACAM6 (CEA cell adhesion molecule 6)
- CEACAM7 (CEA cell adhesion molecule 7)
- CEBPA (CCAAT enhancer binding protein alpha)
- CMAHP (cytidine monophospho-N-acetylneuraminic acid hydroxylase, pseudogene)
- CSRP1 (cysteine and glycine rich protein 1)
- CSTA (cystatin A)
- DCN (decorin)
- DPYD (dihydropyrimidine dehydrogenase)
- EIF5A (eukaryotic translation initiation factor 5A)
- ERBB2 (erb-b2 receptor tyrosine kinase 2)
- F13A1 (coagulation factor XIII A chain)
- FBXO21 (F-box protein 21)
- FDFT1 (farnesyl-diphosphate farnesyltransferase 1)
- FTH1 (ferritin heavy chain 1)
- GAS6 (growth arrest specific 6)
- GLRX (glutaredoxin)
- HK1 (hexokinase 1)
- HPGD (15-hydroxyprostaglandin dehydrogenase)
- HSPA8 (heat shock protein family A (Hsp70) member 8)
- IGHM (immunoglobulin heavy constant mu)
- IGKC (immunoglobulin kappa constant)
- IGL (immunoglobulin lambda locus)
- JCHAIN (joining chain of multimeric IgA and IgM)
- KLF5 (KLF transcription factor 5)
- KRT14 (keratin 14)
- KRT19 (keratin 19)
- KRT5 (keratin 5)
- MAN1A1 (mannosidase alpha class 1A member 1)
- MARCKS (myristoylated alanine rich protein kinase C substrate)
- MBNL1 (muscleblind like splicing regulator 1)
- NEK7 (NIMA related kinase 7)
- PLAT (plasminogen activator, tissue type)
- POLE2 (DNA polymerase epsilon 2, accessory subunit)
- PRKCI (protein kinase C iota)
- PSIP1 (PC4 and SRSF1 interacting protein 1)
- PTGDS (prostaglandin D2 synthase)
- RARRES1 (retinoic acid receptor responder 1)
- S100A2 (S100 calcium binding protein A2)
- S100A7 (S100 calcium binding protein A7)
- S100A9 (S100 calcium binding protein A9)
- S100P (S100 calcium binding protein P)
- SELENOW (selenoprotein W)
- SERPINE2 (serpin family E member 2)
- SFRP1 (secreted frizzled related protein 1)
- SKIC8 (SKI8 subunit of superkiller complex)
- SLC1A1 (solute carrier family 1 member 1)
- SMC1A (structural maintenance of chromosomes 1A)
- SPINT2 (serine peptidase inhibitor, Kunitz type 2)
- STAR (steroidogenic acute regulatory protein)
- TMPO (thymopoietin)
- TNS3 (tensin 3)
- TOX3 (TOX high mobility group box family member 3)
- TRIM14 (tripartite motif containing 14)
- TRIM29 (tripartite motif containing 29)
- TUSC3 (tumor suppressor candidate 3)
- VOPP1 (VOPP1 WW domain binding protein)
- VPS28 (VPS28 subunit of ESCRT-I)
- XPO7 (exportin 7)
- ZNF185 (zinc finger protein 185 with LIM domain)
